Gene set: MGS961 Murine age8wk heart staphylococcal enterotoxin B 24h v control GSE52474
Species: Mus musculus
Database: Enrichr library SysMyo Muscle Gene Sets
Study: GSE52474
Set type: genes differentially expressed in disease samples or models against controls
Resource: http://sys-myo.rhcloud.com/

Up-regulated or higher (259):
Helz2, Ctso, Bst1, Tgm2, Trim30a, Unc93b1, Fcgr1, Nrros, Lyve1, Slc15a3, H2-DMb1, Rigi, Sting1, Ctss, Stat3, Psmb9, Pomp, Gsdmd, Cd274, Gbp2b, S100a9, Serpina3g, Hsd11b1, Ifitm2, Ms4a6b,
Rtp4, Ifi44, Rnf213, Daxx, Gm20559, Rnf31, Osmr, Csf2rb, Pnp, Lgals9, Plac8, Trafd1, Tapbpl, Timeless, Pglyrp1, Ly86, Lysmd2, Cd72, C1qb, Mpeg1, Il4ra, Sp100, St6galnac4, Nlrc5, Tap1,
Pld4, Plod3, Parp10, Parp11, Ppa1, Tbrg1, H2-K1, Msr1, Slfn1, Gbp3, Ms4a4d, Trim25, Ciita, Rsad2, Vwa5a, Gm4992, Bst2, Saraf, Znfx1, Cds1, Apobec1, Parp14, Pirb, Slfn4, Tmem106a,
Rrp12, Pdgfd, Ifi204, Calhm6, Irf2, Mov10l1, Plgrkt, Xaf1, Fcgr4, Rnf19b, 1110038F14Rik, Aida, Ido1, Rnf114, Tmco4, Aif1, H2-T24, Cxcl9, Ifitm3, Tdrd7, Slfn2, Vcam1, Stat1, C1ra, Psmb8,
Serpinb9, Themis2, Ifi35, Gbp7, Icam1, H2-D1, Cd86, Noc4l, Ogfr, Usp18, Pfkfb3, Kars1, AW112010, Psmb10, Dtx3l, Tbxas1, Psme1, Tapbp, Ifih1, Tlr3, C1qc, Erap1, Irf1, Irgm2, Ly6a,
Nod1, Lacc1, Dhx58, Ccl12, Il18bp, Cd47, Icam2, Litaf, Fxyd5, Rcn1, Irf7, Ly6e, Ddx60, H2-DMa, Eif2ak2, Samhd1, Idnk, Ccrl2, Ecscr, Fcer1g, Cxcl16, Ifi202b, Casp1, Upp1, Gbp2,
Itga1, Gm12185, Ncf1, Amotl2, C1s1, Anxa4, Samd9l, Cyba, Ccl9, Ifit2, Sdc3, Ccl6, Sstr2, Tmbim6, C1qa, Mndal, Fcgr3, Ifi44l, Nampt, Stat2, Lcp1, Basp1, Oasl1, Uba7, Ms4a4c,
Tinagl1, Tyrobp, Ccl8, Dram1, Gimap5, Atf3, Mlkl, Nmi, Xdh, Tmem140, Cxcl10, Lypd6b, Gimap4, Hck, B2m, Scarb2, Casp4, Ms4a6c, Ifi27l2a, Tnfsf10, Trim12c, Batf2, Ms4a6d, Slc2a6, Adar,
Trim56, Cd74, Casp12, Herc6, Irf9, Timd4, H2-Aa, Gatm, Ifitm6, Cd52, Nub1, Rbm43, H2-Ab1, Hpse, Ifit1, Cd53, Hdc, Parp12, Msn, Alpk2, Tor3a, Nubp1, Oasl2, Capg, Lgals3,
Dbnl, Wars1, Irgm1, Epsti1, Clec4a3, Serping1, Shisa5, Parp9, Phf11d, S100a8, Alox5ap, Oas2, Gbp8, Ptpro, Cmpk2, Oas3, Rmdn3, Tifa, Psma7, Ccl7, Trim21, Casp7, Nudt13, Lgals3bp, Zc3hav1,
Slamf8, Zbp1, Iigp1, Pml, Parp3, Tap2, Acsl5, Ctsc, Cpap
